# Atorvastatin-300 mg/kg in Corn Oil-Rat-Skeletal muscle-3d

Organism: Rattus norvegicus
Source: Enrichr library DrugMatrix
Set type: genes differentially expressed in rat or human cells and tissues after a compound
Resource: https://ntp.niehs.nih.gov/drugmatrix/

Up-regulated or higher (301):
Klf15, Cdadc1, Atp1b1, Ndufv2, Zc3h15-ps3, Acat1, Tmt1a, Klhdc3, Pxmp4, Fabp1, Csde1, Rack1, Coa5, Atp5f1d, Tnni2, Cox8b, Tmem256, Mrpl28, Sult1a1, Fgl2, Msrb1, Bckdk, Psmd2, Mdh1, Bsg,
Pdk4, Ppcs, Ran, Sparcl1, Coq3, Ppp1cb, Sorbs1, Atp6v0b, Psma5, Nr1d2, Psme4, Prap1, Chac1, Tle5, Cisd1, Rbm3, Apoo, Acaa2, Rps17, Trak2, Cdh17, Psmb3, Uqcrc2, Fundc1, Ndufa5,
C1qbp, Eci3, Apoa1, Idh3a, Plpp7, Ppp2r2d, Coq7, Nudt4, Usp2, Mrps31, Slc2a4, S100g, Rps10, Tns1, Ndufs2, Anp32e, Rps3a, Eif4e, Rnaset2, H1f0, Gda, Cox7a2l, Pnpla2, Ccng1, Acox1,
Pmpca, Hadhb, Tbx1, Fabp4, Ivd, Ptp4a3, Slc25a20, Tmem134, Auh, Rpl29, Ppp1r3c, Acta1, Cidea, Crat, Nudt7, Samm50, Atp5pb, Nsun2, Zdhhc4, Mrpl41, Tcp1, Hrc, Rpsa, Rab11b, Nop53,
Cpt2, Mfn2, Hsd17b10, Grpel1, Lmod2, Nob1, Alas1, Atp5f1c, Coq9, Rpl32, LOC690109, Rbm39, Hbp1, Arl8b, Dgat2, Rpl23, Myl3, Cnppd1, Pccb, Tpt1, Cd1d1, Gpat4, Usp5, Eef1b2, Tmem14c,
Slc4a1ap, Gadd45a, Chkb, Zfx, Rnf139, Ddx24, Ypel3, Btbd1, Ciapin1, Acsl1, Cpd, Rpl39, Dhrs7c, Man2c1, Me3, Tcp11l2, Cbfb, Tmod1, Mrpl14, Clk4, Gpihbp1, Gpn1, Atp5mc3, Slc25a30, Emc3,
Psmc2, Mrps14, Rpl35a, Ankrd9, LOC494529, Rangrf, Pdp1, Mcee, Ldhb, Mrpl43, Rpl10, Phb2, Psmb7, Eif4ebp1, Pde4dip, Napa, Atp5mc2, Ngdn, Tmem65, Rpl12, Fmc1, Ppif, Acads, Sparc, Nnt,
Hadh, Terf2ip, Clpx, Ramp1, Retsat, Akt2, Ltap1, Cox5a, Rps5, Tmem82, Echs1, Mrpl9, Ybx1, Bhlhe41, Atp5mc1, Sulf2, Nedd4l, Nit2, Sar1b, Psmd6, Agpat2, Tfam, Ap1s2, Il15, G3bp2,
Ybx3, Ppp2r1b, Echdc2, Klf9, Ephx2, Ndufs7, Etfb, Psma6, Synj2, Sesn1, Tor1aip1, Churc1, Snx3, Cnot2, Atp5f1a, Fkbp5, Cox7b, Ptgr2, Ckm, Rpp14, Gnpat, Idh3g, Sod2, Tst, Glul,
Hprt1, Pfkfb1, Ndufaf8, Scp2, Tmem126a, Sh2b2, Chchd3, Fabp2, Atg101, Gpcpd1, Stard7, Wdr18, Hibadh, Aldh6a1, Rps20, Rpl6, Acadvl, Zfand6, Plac8, Use1, Asb8, Rnf7, Plaat3, Lamp1, Clns1a,
Ccdc47, Ndufb7, Akr7a3, Psmc4, Acadl, Ndufa3, Cd36, Herpud1, Hnrnpa1, Bnip1, Acadm, Slc25a33, Clpp, Decr1, Urod, Lum, Csrp3, Ece1, Sdhb, Ttc1, Npm1, Hspe1, Rps11, Lmcd1, Suclg1,
Zfp541, Vdac2, Rps19, Gbe1, Oxa1l, Mgp, Pxmp2, Cpt1b, Puf60, Ucp3, Lias, Tgoln2, Ndufb10, LOC364802, Adamtsl4, Acy1, Aqp4, Klc2, Eif2s1, Tff3, Mcrip2, Tpp1, Ubald1, Mlycd, Isca1,
Phlda3

Down-regulated or lower (299):
Bckdhb, Flna, Cxcl12, Arl6ip5, Pcolce, Rbm8a, Nfib, Nlgn2, Tceal9, Kat2b, Col5a1, Timm13, Hmgn3, S100a16, Nup155, Pmp22, Trim63, Atp5po, Chordc1, Col6a1, Kank1, Tsc22d4, Myh11, Otud4, Scn4a,
Nexn, Pabir1, Ppp2cb, Adora3, Fam98a, LOC100125365, Ehd2, Trim35, Cacng1, Selenof, Ldb3, Kmt5a, Klf4, Selenow, Loxl1, Prph, Palm2akap2, Lgals1, Itm2c, Tpm4, Anxa5, Xirp1, Npc2, Cox6a2, Rarres2,
Mylk2, Ndufb11, Ywhah, Txn1, Ostf1, Akr1b1, Hspa8, Mrfap1, Smad5, Arid2, Tigar, Camk2b, Calm2, Rcn3, Irf2bpl, Spcs3, Cops4, Nrep, Myh9, Mapk6, Ppp3r1, Col1a1, Col4a1, Kcna2, Sypl1,
Bmpr2, Cav1, Ldha, Macrod1, Agl, Arhgap18, Slc25a4, Ptpn11, Casq1, Cycs, Wars1, G0s2, Abi3bp, Pgp, Cavin3, Park7, Tmem263, Hnrnpm, Tnc, Uqcrh, Col6a3, Pacsin3, Ahdc1, Pcbp1, Kdelr2,
Cdh13, Gnb1, Cdkn1c, Stmn1, Gask1b, Sln, Ccl6, Cxcl9, Wdr1, Pnrc1, Rnpep, Tmcc2, Htra1, Hacd1, Trim72, Cfl1, Dlat, Cdv3l1, Tceal8, Scoc, Abtb1, Map4k3, Nedd4, Pgk1, Hmga2,
Bmal1, Tubb5, Laptm4b, Mgat3, Slc25a3, Klhl41, Dst, Tagln2, Dstn, Mast4, Tmed10, Acsl3, Maf1, Mybpc2, Fem1b, Mrps5, Cs, Mss51, Tjap1, Itga7, Ube2g1, Dot1l, Zeb1, Dynll1, Dcn,
Dusp7, Col14a1, Postn, Ndufa10l1, Sub1, Bcap31, Slc25a36, Eln, Rnase4, Col5a3, Cryab, Arf4, Cyp51, Calm3, Sms, Nnat, Afg3l2, Psme2, Thbs4, Pdlim3, Tgm2, Btg2, Ibsp, Myot, Tppp3,
Ctdsp1, Cnn3, S100a4, Sh3bgrl3, Tmem109, Atp6v0e2, Vdac3, Myadm, Stbd1, Nudt3, Mdh2, Raly, Prr13, Alkbh3, Slc38a2, Tnfrsf12a, Dusp8, Lrrfip1, Dync1i2, Marcks, Ccn3, Cebpd, Bin1, Hspb8, Sumo3,
Tor3a, Bpgm, Stradb, Tspan3, Gadd45gip1, Mybph, Lsm14a, Serpinh1, Stac3, Hcfc1r1, Babam2, Ampd1, Tpm1, Ccdc80, Popdc1, Abra, Dffa, Anxa1, Ncoa1, Kpna3, Smtnl2, Mybpc1, Actn3, Sgcb, Tmem38a,
Nid2, Vim, Tubb4b, Ankrd10, Dusp3, Tuba1b, Bzw2, Sh3bgr, Esd, Pfkm, Bri3, Amfr, Plpbp, Dyrk2, Obscn, Hmgn1, Nek7, Fermt2, Igfbp5, Six1, Psme1, Slc16a3, Cavin2, LOC120101643, Mypn,
Mpc1, Spon2, Qki, Tmem38b, Nup210, Sert1, Klc1, Ca3, LOC685883, Popdc2, Rab11fip5, Glod5, Rrbp1, Snw1, Tpm2, Mustn1, Alpk3, Ltbp4, Strip1, Mrpl4, Cxxc5, Fos, Fndc1, Hbs1l, Rab11a,
Phospho1, C13h1orf115, Tagln, Vwf, Slc6a8, Dapk1, Apln, Ldhal1, Bzw1, Ubqln4, Cd63, Dus1l, Rrad, Atp2b1, Chst10, Adgre5, Mllt3, Cul3, Acta2, Mbd3, Fam120a, Mfap5, Rps8, Cavin1
